estradiol_human_endometrial cancer cells_GSE56946_ligand:223
Homo sapiens, Enrichr library Ligand Perturbations from GEO

Study: GSE56946
Set type: genes differentially expressed after treatment with a ligand
Resource: http://www.ncbi.nlm.nih.gov/geo/

Up-regulated or higher (310):
RPS28, TNFRSF12A, COX16, EIF3M, MGC10814, MT1B, EZR, RPS24, RPL19P12, CST6, DBI, EIF3H, FUT6, MRPL32, RPS13, CCT5, MT1X, NOP56, MCM7, EIF4G2, CALM2, KLK3, SAMD11, ATP1A1, NKD2,
LCE5A, PKN2, SREBF1, SOX3, RPL32, ARPC3, RNF126, P4HB, SRSF6, ASNS, SRPRB, PRR5, NPAS3, FAM193B, SLC35E4, NPM1, SRSF2, CBX7, GPR150, MAGEA2B, RPL37A, RPL17, RPS15A, PHLDA2, SF3B5,
FKBP3, RPL9, MT2A, NDUFS5, RRS1, LOC649294, VASN, DKC1, RPL22L1, ANXA1, PUS1, RBM3, CRTC1, SRF, VHL, RWDD1, MYL12B, NOP16, MYL6, EXOSC9, RPL39, NOP58, PRR7, CASKIN1, NIBAN2,
ANXA3, RCOR2, HCN2, RPL10A, PRNP, AMOTL2, BZW2, LDHB, PSMD7, B3GALT6, TNFAIP2, LINC02076, OCIAD1, SRXN1, ZNF593, FUS, SNORA7A, H3-3A, PPIF, LCE1D, ODC1, TMBIM6, MRPL47, DRD4, JUND,
MRPL20, COA4, DNAJC9, ZFYVE27, CYP51A1-AS1, TSPAN1, SLC7A5, SNHG15, EIF4A3, TSPAN10, EIF3B, MT1L, PSMC1, SYCE1L, YWHAQ, GTF3A, RPL14, ZSCAN10, PARP10, ARHGAP33, SMARCC2, BRD2, RPS3A, SRSF7, CKB,
SNORA78, FAM131C, GPR153, LOC100505502, IER5, MMADHC, RPL11, MYL12A, RPL34, UCN2, NOP2, MVD, MT1A, MT1G, GSTM3, SMN1, ID1, TPSG1, BAG1, DNM1P35, GRIN2D, FCRLB, EEF1B2, MRPL15, FHIT,
LINC00304, UBC, TACSTD2, TMEM175, COPS3, HNRNPA1, RPL6, SNRPE, LOC644936, RPS8, S100A2, BBC3, BAALC, HS2ST1, POTEF, RPS7, HOXA3, METTL1, RPS27L, CMIP, PSMB1, DDX1, WDR6, ZNF579, FHL2,
LCE1C, OGFR, CEBPA, RARS1, MDH1, ATP5MK, LAPTM4A, SLC25A4, SPPL2B, DDX47, SEC11A, SRSF3, FBRSL1, MT1F, PSMA3, EIF1, EPOP, SMOC2, ANAPC11, EN2, PHOX2A, RPL35A, TPM1, THOP1, PWP1,
TBCA, DOK7, RPA3, COXFA4, CHPF2, MYPOP, FLJ22184, KRT18, INAFM1, RPL23, WDR1, EDN2, RPS6P6, RPL31, SLC25A3, STARD7, BMP8B, ALG5, RPL36A, PPIL1, CCT2, PUF60, IFITM5, HGS, KIAA2012,
TPT1, UQCRQ, PSMD14, CCDC86, RRP36, CDC42EP5, MT1H, GALR3, MRPL13, UTS2R, TOR3A, RFC4, TPD52L1, ATP5F1A, DLGAP3, EEF2, COX6A2, CACNA1I, GAR1, ATP5PF, ID3, SNHG1, PARD6G, IER5L, TNRC18,
CACNA1E, RPL5, SLC48A1, S100A6, FOXQ1, TIMM8B, LBX1, RPL36, TMX1, PPA1, LRP3, ANKK1, MAGEA12, CCN1, GLI4, RPS20, ACTG1, EBNA1BP2, EMC7, RPS10P7, ATP5F1E, RPS16, ZNF467, KLC3, LOC440461,
DDX5, TRIM16L, PCNA, LRFN4, EDARADD, DSTN, CD4, LOC100130331, RPL28, RPL24, MAT2A, TUBA1B, HSPA8, BTBD6, MCM2, HES7, ANXA5, MYH9, GDF15, OCIAD2, SELENOF, CEBPD, HCN4, RTN3, POTEE,
FSTL1, KMT2C, COX6C, C19orf73, BTF3, RPLP1, BCAM, ACTB, RPL27A, RPL27

Down-regulated or lower (290):
ABR, ADM, ADRA2C, AHCY, AHSA1, ALDOA, ALYREF, ANXA2, AP3D1, ARHGEF40, ARL6IP1, ARL6IP4, ATF4, ATP5MC2, ATP5MC3, ATP5ME, AURKAIP1, BAD, BCAP31, BEX3, BIRC5, BOLA2B, BORCS6, BRD3OS, BRI3,
C11ORF48, C12orf57, C19orf33, C1QBP, CALR, CAVIN1, CCDC83, CCT7, CD63, CDC20, CDKN2A, CDKN2C, CDKN2D, CEP131, CHCHD2, CHP1, CKS1B, CKS2, CLIC1, CLPP, CNP, CNPY2, COA3, COASY, COL4A2,
COX14, COX5B, COX8A, CSRP2, CTDSP1, CTDSP2, CUTA, DBN1, DDAH2, DDIT4, DDR1, DDT, DGCR2, DNAJA1, DTYMK, EEF1D, EIF3K, ELOB, ENTREP3, ERBB2, ERP29, F12, FADS2, FAM162A, FAM89B,
FANCG, FAU, FBRS, FTL, GADD45GIP1, GAPDH, GCN1, GLRX5, GPI, GPX1, GRN, GSK3A, GSTP1, GUK1, H1-2, H2AX, H2AZ1, H2AZ2, H3-3B, H3-5, H4C3, HCFC1R1, HEBP1, HLA-C, HMGB2,
HMGN2, HNRNPC, HNRNPL, HNRNPM, HOMER3, HSF1, HSP90AA1, HSPB1, HSPE1, HYPK, IFI30, IFITM3, IGFBP2, ILF2, ISCA2, JDP2, JPT1, KIF1C, KRT19, KRT8, LAGE3, LAMP1, LDHA, LGALS1, MARCKS,
MCRIP2, MDK, MIF, MKNK2, MPST, MRFAP1, MRFAP1L1, MRPL18, MRPL28, MRPL41, MRPL51, MRPS24, MRPS25, MRPS34, MRPS6, MTCH1, MZT2B, NCAPD2, NDUFA13, NDUFA8, NDUFB8, NDUFC1, NEDD8, NEU1, NHSL3,
NICOL1, NME2, NME3, NOL3, NPM3, NUDC, NUDT1, NUP62, OAZ1, PACSIN1, PAGR1, PARK7, PDIA4, PDIA6, PEBP1, PFKP, PGK1, PHGDH, PIMREG, PLK1, PLSCR3, POLR2G, POP7, PPDPF, PPIA,
PPIB, PPP1R14B, PPP1R16A, PPP1R35, PRDX4, PRDX6, PRKCZ, PRR13, PSMB3, PSMB4, PSMD4, PTMA, PTTG1, PYCR1, QSOX1, RAB34, RABAC1, RAD54L, RANBP1, REPIN1, RIC8A, RNF181, RNH1, RPAP1, RPL10,
RPL10L, RPL12, RPL13, RPL13AP3, RPL19, RPL38, RPL41, RPL8, RPLP0, RPLP0P2, RPP25L, RPS12, RPS15, RPS17, RPS18, RPS19, RPS19BP1, RPS23, RPS25, RPS26, RPS27, RPS29, RPS5, RPS6, RPSA,
RPSAP52, RTL8C, S100A10, SAT2, SCYL1, SDF2L1, SEC13, SELENOH, SELENOW, SERF2, SHISA5, SHMT2, SLC16A3, SLC25A1, SLC2A4RG, SMIM29, SMO, SNRNP70, SNRPD2, SOD1, SPINT2, SPR, SRI, SRSF9, SSR2,
SSR4, STRA13, SYNE4, TAF6, TCF3, TIMM13, TK1, TM7SF2, TMEM106C, TMEM121, TMEM141, TMEM184B, TMEM191A, TMSB10, TPI1, TRADD, TRIB3, TRMT112, TRMT5, TROAP, TSEN34, TUBA1A, TUBA1C, TUBB, TUBB3,
TUBB4B, TXNDC17, TXNIP, UBALD2, UBE2S, UBL5, UBXN1, UQCC3, UQCRH, USP39, VAMP8, VEGFB, XYLT2, ZFYVE21, ZNF219
